Gene list: CPC014 SKB 24H-BRD-K40175214-10.0
Species: Homo sapiens
Database: Enrichr library LINCS L1000 Chem Pert
Set type: genes differentially expressed after treatment with a drug or compound
Resource: https://clue.io/

Up-regulated or higher (59):
IL17RC, NOL7, HLA-F-AS1, BET1, BHLHE40, DHX38, PTPN12, CCDC6, ATF2, ADRA1D, TRIM13, BLK, TCERG1, CASP6, MPC2, GP9, ZSCAN18, DCAF6, LOXL1, COMMD4, CEBPE, RUVBL1, ISG20L2, AMACR, ZSCAN5A,
MUC1, HHLA1, GM2A, SKP1, DDX52, ST8SIA3, CAPN1, CHIC2, ZWILCH, HIRA, ALDH1A3, EPHA3, LILRB3, KIAA0753, AOX1, FZD7, DHRS12, BABAM2, DPT, DENR, GJB4, TCF12, RABGAP1L, ZSWIM1, EDA,
APOBR, HIGD1A, IL13RA1, CRLF1, FBXL6, GPER1, ZSCAN2, DOCK9, CDC45

Down-regulated or lower (102):
ABI2, ADAM5, ADAMTS2, ADCY2, ADH5, ADRA1A, AKAP13, AKR1B1, AKR1C3, AMT, ANKRD12, ASB4, ASF1A, ASGR1, ASRGL1, ATP8B2, B2M, BBS4, BTD, C1orf159, CABIN1, CACNA1I, CALM1, CARD10, CASKIN2,
CBFA2T2, CBLB, CD81, CDC14B, CDC27, CEND1, CEP97, CHMP6, CHN2, CILP, CLCNKB, CLN3, CMAS, CMPK1, CNNM3, CNOT4, CPNE3, CRYGB, DCLK1, DDR1, DICER1, DNAJB1, DNPH1, DOCK6, DPF2,
DSG2, DTX3, EIF4E2, ENPP1, EP300, EPS8L2, ERAL1, ESRRA, FCAR, FNBP1, GAPDH, GBE1, GRID2, GTF2E1, HLA-B, IFNA2, IL15, IL16, ITCH, ITGA1, ITGA10, ITSN1, KCND3, KERA, KIFBP,
LDB3, LHCGR, MAPKAPK5, MELK, MNAT1, NR3C1, NSUN6, OPLAH, OR7A5, P4HTM, PGGT1B, PKLR, PLXND1, RAI14, RBM15B, RETREG2, RRP8, SHC1, SNCA, SOX11, TAPBPL, TFCP2, THAP11, TUBB6, XBP1,
XK, YJU2
